# Genes Down-Regulated In Astrocytes Of zQ175DN Vs HdhQ20 PMID32681824

Organism: Homo sapiens
Source: Enrichr library HDSigDB Human 2021
Set type: gene signatures collected for Huntington's disease research
Resource: https://www.hdinhd.org/

Genes (97):
ACTB, AIM2, AJM1, ARHGAP10, ARHGDIA, ARL3, ARPC4, ARPP21, ATP5PO, BMERB1, C1D, CACNB1, CACNB2, CAPZB, CDK16, CFL1, CHN1, CHP1, CLSPN, CNR1, COPS7A, COX8A, CRACDL, DCTN5, DUSP14,
DYNLL2, DYNLRB1, EIF3K, EIF4H, FOXK2, GAPDH, GLMN, GPR6, GSTM3, HEXD, HOMER1, HRK, ITPR1, JCAD, KRT9, LAMTOR1, LRRC10B, MAP1LC3B, MAP1LC3B2, MAPRE2, MED16, MED25, MRAS, MXD1, NDUFA11,
NDUFA12, NDUFA2, NDUFB10, NDUFB7, NDUFS5, NDUFS7, NDUFV3, NETO2, NMT1, NT5C3B, OSBPL8, PDE10A, PPP1R1B, PPP2R5B, PRKACA, PSMD8, PTMS, RAB15, RAC1, RASGEF1A, RGS4, ROGDI, RYR1, SCN4B, SCYL1,
SELENOM, SEPTIN5, SH3BGRL3, SLMAP, SNRPD3, SOWAHB, SRF, SRP68, STK25, TIMM8B, TLE1, TLE5, TPM2, TPRG1L, TRANK1, TSPOAP1, TTC3, UQCR10, VPS26B, VTI1B, WBP2, XPOT

Study: PMID:32681824
